LJP006 BT20 24H-lapatinib-1.11
Homo sapiens, Enrichr library LINCS L1000 Chem Pert

Set type: genes differentially expressed after treatment with a drug or compound
Resource: https://clue.io/

Up-regulated or higher (58):
- SELENOP (selenoprotein P)
- HLA-DRB1 (major histocompatibility complex, class II, DR beta 1)
- CAP2 (cyclase associated actin cytoskeleton regulatory protein 2)
- PSMD10 (proteasome 26S subunit, non-ATPase 10)
- FCGRT (Fc gamma receptor and transporter)
- CEBPD (CCAAT enhancer binding protein delta)
- PLCB1 (phospholipase C beta 1)
- PF4 (platelet factor 4)
- RAB31 (RAB31, member RAS oncogene family)
- ABHD4 (abhydrolase domain containing 4, N-acyl phospholipase B)
- ODAM (odontogenic, ameloblast associated)
- LAPTM5 (lysosomal protein transmembrane 5)
- CDH1 (cadherin 1)
- DEPP1 (DEPP autophagy regulator 1)
- SH3BGRL (SH3 domain binding glutamate rich protein like)
- KLHDC2 (kelch domain containing 2)
- TAC1 (tachykinin precursor 1)
- SLC11A2 (solute carrier family 11 member 2)
- CCNG2 (cyclin G2)
- PLAAT4 (phospholipase A and acyltransferase 4)
- HLA-DPA1 (major histocompatibility complex, class II, DP alpha 1)
- LTF (lactotransferrin)
- LPIN2 (lipin 2)
- STAB1 (stabilin 1)
- HDGFL3 (HDGF like 3)
- TSPAN8 (tetraspanin 8)
- TNFSF10 (TNF superfamily member 10)
- UCP2 (uncoupling protein 2)
- HMOX1 (heme oxygenase 1)
- PRKCD (protein kinase C delta)
- TSC22D3 (TSC22 domain family member 3)
- KDM3A (lysine demethylase 3A)
- CYP4F3 (cytochrome P450 family 4 subfamily F member 3)
- F13A1 (coagulation factor XIII A chain)
- MYO6 (myosin VI)
- APOE (apolipoprotein E)
- DDIT4 (DNA damage inducible transcript 4)
- PCSK5 (proprotein convertase subtilisin/kexin type 5)
- MAFB (MAF bZIP transcription factor B)
- TYROBP (transmembrane immune signaling adaptor TYROBP)
- E2F2 (E2F transcription factor 2)
- AQP3 (aquaporin 3 (Gill blood group))
- SELENBP1 (selenium binding protein 1)
- PRR15L (proline rich 15 like)
- PRKAR2B (protein kinase cAMP-dependent type II regulatory subunit beta)
- GCLC (glutamate-cysteine ligase catalytic subunit)
- CFB (complement factor B)
- PPBP (pro-platelet basic protein)
- SFRP1 (secreted frizzled related protein 1)
- PIK3R3 (phosphoinositide-3-kinase regulatory subunit 3)
- H2AC6 (H2A clustered histone 6)
- PIP5K1B (phosphatidylinositol-4-phosphate 5-kinase type 1 beta)
- NXT2 (nuclear transport factor 2 like export factor 2)
- MVP (major vault protein)
- PLS1 (plastin 1)
- CLIC5 (CLIC family member 5)
- HBB (hemoglobin subunit beta)
- HCK (HCK proto-oncogene, Src family tyrosine kinase)

Down-regulated or lower (51):
- ALDH1A3 (aldehyde dehydrogenase 1 family member A3)
- AMD1 (adenosylmethionine decarboxylase 1)
- AREG (amphiregulin)
- AXL (AXL receptor tyrosine kinase)
- C6orf62 (chromosome 6 open reading frame 62)
- CAV1 (caveolin 1)
- CAV2 (caveolin 2)
- CAVIN1 (caveolae associated protein 1)
- CCND1 (cyclin D1)
- CCT2 (chaperonin containing TCP1 subunit 2)
- CD200 (CD200 molecule)
- CDC42 (cell division cycle 42)
- COL6A1 (collagen type VI alpha 1 chain)
- CREB1 (cAMP responsive element binding protein 1)
- DKK1 (dickkopf Wnt signaling pathway inhibitor 1)
- DUSP4 (dual specificity phosphatase 4)
- EIF5A (eukaryotic translation initiation factor 5A)
- EREG (epiregulin)
- EZR (ezrin)
- FABP5 (fatty acid binding protein 5)
- FGFR3 (fibroblast growth factor receptor 3)
- FHL1 (four and a half LIM domains 1)
- FOSL1 (FOS like 1, AP-1 transcription factor subunit)
- G0S2 (G0/G1 switch 2)
- GAL (galanin and GMAP prepropeptide)
- GPX3 (glutathione peroxidase 3)
- HSPA8 (heat shock protein family A (Hsp70) member 8)
- ID1 (inhibitor of DNA binding 1)
- IER3 (immediate early response 3)
- IGHM (immunoglobulin heavy constant mu)
- IGKV1-5 (immunoglobulin kappa variable 1-5)
- IGKV4-1 (immunoglobulin kappa variable 4-1)
- IGL (immunoglobulin lambda locus)
- IGLJ3 (immunoglobulin lambda joining 3)
- IGLV2-23 (immunoglobulin lambda variable 2-23)
- IMPA2 (inositol monophosphatase 2)
- KLF6 (KLF transcription factor 6)
- MAP7 (microtubule associated protein 7)
- MGLL (monoglyceride lipase)
- MID1 (midline 1)
- MYOF (myoferlin)
- PFKP (phosphofructokinase, platelet)
- PTPRN2 (protein tyrosine phosphatase receptor type N2)
- QDPR (quinoid dihydropteridine reductase)
- RHOBTB3 (Rho related BTB domain containing 3)
- SERPINE2 (serpin family E member 2)
- TFF1 (trefoil factor 1)
- TUBB2A (tubulin beta 2A class IIa)
- TUBB3 (tubulin beta 3 class III)
- YWHAE (tyrosine 3-monooxygenase/tryptophan 5-monooxygenase activation protein epsilon)
- ZBED2 (zinc finger BED-type containing 2)
